Organism: Homo sapiens
Source: CM4AI KOLF21J CRISPRi Gene Perturbation Atlas, Harmonizome

Up-regulated genes (233):
KCNK15, LRRC73, USP26, LARS1, CCT2, GALNT1, EXOC1L, PRXL2A, RPS5, HRAS, DUSP29, ST8SIA3, LRRC3, CIMAP1C, TBC1D1, TDO2, OR1C1, TRIM59, NPBWR1, PHACTR1, ARMCX5-GPRASP2, FOXP3, TSLP, DNAH12, PTOV1,
CES2, TRPM2, YIPF7, DES, MYOT, CCR8, VPS16, NKX2-6, CFAP100, GIPC3, SFN, NOTUM, MAB21L3, ZNF835, NPTN, BCCIP, IFIT2, SLC22A31, KCNA3, TRPV6, GYS2, CALCA, CCDC85B, JADE3, CCN6,
SERPINB8, LORICRIN, OR9K2, PPP1R3A, LOXL4, PRDX5, MAL, MUC1, PSMA2, MFAP5, NCKAP1L, ACTMAP, STAC, DAP3, PDLIM4, MCRS1, NLRP9, SPX, OR8J1, ETV2, TMOD3, H1-6, C1QTNF9B, RPL27, OLIG1,
ZNF816, ACTL10, TAS2R50, CACNA1C, SLC37A4, FASTKD4, TCIM, CFAP299, KCTD21, ELMO3, BZW2, LRRC71, ADAMTSL2, VGLL2, PLPP4, TREH, ZFP57, SHC2, FCGR2A, HRH1, HCRT, CRYAA, SLFN11, PLVAP, PLCZ1,
ZNF549, KRT18, CHST13, EPO, FNDC8, CIMIP7, ITM2A, FBXL2, PENK, MED11, SLC52A1, TBK1, RPS9, PCDHB11, CDKN2A, IL17D, DERL3, ARPC5L, MAD2L1, APOBEC3A, SNN, SPMIP10, TCF21, STK32C, CYP3A4,
CLMN, PRH2, SERPINB2, TSR1, CKM, GALNTL5, ASCL2, GIMAP4, MEI1, C1orf87, PRR18, RPS2, SLC39A4, KLB, POF1B, SAXO5, TMED7, FRMPD1, PBK, PDCL3, IGIP, ARHGAP40, SPAM1, MAT2A, ACKR1,
ZC3H12D, OR2AG1, TMEM31, TMEM217, AMDHD1, TMEM151A, SSBP1, ASAH2, C4orf50, RPL17, KMO, FAM228A, KL, PACRG, BPIFA2, NR0B1, GAPDHS, MYCN, AKR1B10, TTI2, LRRC32, GJB1, RPS16, SLC39A8, GPRC5D,
ACSL5, BTNL2, SH2D7, PSCA, NIFK, MCCD1, CATIP, MINDY4B, FAM229B, B3GNT3, TSPAN32, TG, C14orf180, COX5B, GPR37L1, SOX18, CYB561, COMMD4, HGD, MS4A8, NCR3, TM7SF2, WFDC13, CX3CR1, SLC22A8,
SRL, SEC14L3, VPS4B, MEPCE, BTF3, MTUS1, ITIH2, ARMCX2, PTGER2, RNF2, PHACTR3, AGTRAP, GOLGA8R, SYNE3, GOLGA6A, GFRAL, HPR, HSD3B2, PRICKLE4, MPIG6B, TMPRSS11F, NRROS, TOR3A, CCDC38, OR2T8,
HSF4, H3-5, RRS1, CPO, TBX1, CYP2E1, APOL6, FGR

Silenced gene: COX8A
